BRD-K02708799_GSK-1059615_BT20_24_h_3.33_um
Homo sapiens, Harmonizome dataset LINCS L1000 CMAP Signatures of Differentially Expressed Genes for Small Molecules

Set type: small molecule perturbation
Association: gene-small molecule associations by differential expression of gene following small molecule perturbation
Measurement: gene expression by L1000 assay

Increased expression (177):
H2AC6, GATA3, CCL5, NBR1, HCLS1, SOX4, GPR137B, EPCAM, H1-2, RNASE4, IL1R1, MT1G, GABRP, BCL6, LRP10, RTN2, GABARAPL1, SEZ6L2, PIK3IP1, AKAP8L, TNFSF10, FOXN3, NIBAN1, CYTH1, CALCOCO1,
DEPP1, GLUL, KLHL24, KIF20A, HDAC5, MCF2L, INSR, N4BP2L1, COL1A2, HLA-E, SELENOP, DNAJC12, ENPP2, SORL1, TRPM4, MT1HL1, GOLGA8H, CEACAM6, RASGRP1, KRT15, TFAP2A, SYT1, KLHDC2, TMEM59, H2BC12,
BTG1, ST6GAL1, IGFBP1, AMPD3, SAMSN1, SAT1, DAZAP2, CCL20, ADD3, AZGP1, CHN2, SHOX2, MUC16, PLEKHB1, H2BC5, SYNJ2, TPBG, IFITM1, PJA2, MT1X, ST6GALNAC2, LXN, CDKN1B, TANK, APOE,
FOXO4, MTSS1, ECHDC2, CFB, FGL1, KIF14, CDK19, IDS, YPEL5, ACKR3, TRIM13, TMSB15A, MT1H, RAB17, NAV2, THBS1, STON1, ARHGEF12, TSC22D3, CTSB, H3C10, SLC35E2B, 1060P11.3, GREB1, ESR1,
HECA, MACF1, NFATC3, FMO5, PLCB1, SPARC, GPM6B, HOOK2, COL6A3, CYLD, WIPI1, FKBP1B, EGFR, MT1E, LGALS8, IL17RB, ZSWIM8, INPP4B, CA11, MTMR11, LINC00342, LY75, CHI3L1, ERBB3, DKFZP586I1420,
COL3A1, RBP1, SCAMP1, SCG5, TF, STMN2, CCNG2, CPD, FAXDC2, MXI1, CLEC2B, MT1F, WDTC1, CCDC28A, PCK1, ANKRD10, CARS1, FAP, RGS10, IRS2, HDAC6, RBM47, BAZ2B, RB1CC1, ABHD4,
FGG, CAMLG, H2BC7, PLIN2, TXNIP, SOD2, TMT1A, C14orf132, STC1, HBP1, CCN2, HSD17B11, TPP1, PTGS1, CEACAM1, STAT6, CP, GPNMB, GRN, CCL4, VTCN1, SERPINF1, ERBB4, POSTN, PMEL,
MARF1, FAM8A1

Decreased expression (196):
ABCE1, AHCY, AK4, ALDOA, ANXA2, ANXA3, AP2B1, ARPP19, ATG3, ATP1B1, AXL, BAG2, BNIP3, BZW2, C1QBP, CA2, CACYBP, CAV2, CAVIN1, CCND1, CCT2, CD24, CDC25A, CDC42, CDC6,
CDK4, CENPU, COL4A2, COL5A1, COTL1, COX11, CSE1L, CSRP1, CTPS1, CTSZ, CYB5A, CYCS, DAG1, DCTPP1, DLC1, DLD, DTL, EBNA1BP2, EIF1AX, EIF2S1, EIF5A, EMG1, ENO1, FABP5, FASN,
FEN1, FGFR2, FHL1, FLNA, FLRT3, FOSL1, GALE, GPI, GPM6A, GSTP1, HAPLN1, HOXB6, HOXB7, HSP90AA1, HSP90AB1, HSPA8, HSPD1, HSPE1, HSPH1, IARS2, ID3, IGKV1-5, IMPDH2, JPT1, KCTD12,
KLF4, KRT13, KRT18, LAPTM4B, LGALS4, LIMCH1, LOC100505650, LPL, MAGEA3, MAGEA6, MAK16, MALL, MCM10, MCM3, MCM6, ME1, METTL1, MFAP5, MLF1, MRPL12, MRPL24, MRPL3, MRPS7, MRTO4, MSMO1,
MTCH2, MTHFD1, MYBL2, MYL9, NDNF, NME1, NME4, NOC3L, NOLC1, NOP16, NOP56, NPM1, NPR3, NRG1, NTRK2, NXN, OAZ1, ODC1, OLFM4, P3H2, PAICS, PALLD, PDSS1, PEX3, PFKP,
PGAM1, PGK1, PGM1, PI3, PITRM1, PKM, PLBD1, PMP22, PNP, PON2, PPA1, PPARG, PRDX4, PRMT1, PSMA7, PSMD11, PSMG1, PTGES3, PXDN, PYCR1, RAN, RANBP1, RBM3, RIOX2, RPL26L1,
RPP40, RRAD, RRM2, RRP15, RRS1, RUVBL1, S100A10, S100A7, S100A8, S100A9, S100P, SERBP1, SERPINE2, SFN, SKP2, SLC75A1, SLPI, SNRNP25, SNRPE, SPRR1A, SRM, STRA13, TFRC, TIMM13, TIPIN,
TKT, TLCD3A, TMEM109, TNNC1, TOX3, TPI1, TPK1, TPM1, TRIP13, TSPAN8, TSR1, TUBB6, TUBG1, TYMS, UBE2E3, UBE3C, VIM, WDR3, WDR77, WNT5A, YWHAE
